Set: BF-49-QA17_10uM
Species: Homo sapiens
Database: Harmonizome dataset NIBR DRUG-seq U2OS MoA Box Gene Expression Profiles
Description: Dose=10uM, Vaf347 (Novartis, 10172275)
Link: https://pubchem.ncbi.nlm.nih.gov/compound/10172275
Set type: drug perturbation
Association: gene-drug perturbation associations by differential expression of gene following drug perturbation
Measurement: gene expression by RNA-seq

Increased expression (23):
RPS3, RPL18, APRT, RPL36, CCNI, RPS15A, UBB, RPL35, RPS28, TMEM258, COX8A, TUBB, RPS26, APOBEC3B, GAPDH, NOC4L, NDUFA11, RPL15, PHPT1, LSM7, RPL18A, RPS5, RPS9

Decreased expression (4):
- LRRC37B (leucine rich repeat containing 37B)
- NUDCD2 (NudC domain containing 2)
- G3BP1 (G3BP stress granule assembly factor 1)
- CREBL2 (cAMP responsive element binding protein like 2)
